Gene set: CPC018 HEPG2 6H-u-0126-10.0
Species: Homo sapiens
Database: Enrichr library LINCS L1000 Chem Pert
Set type: genes differentially expressed after treatment with a drug or compound
Resource: https://clue.io/

Up-regulated or higher (24):
- ABCD3 (ATP binding cassette subfamily D member 3)
- ACTL7A (actin like 7A)
- APOF (apolipoprotein F)
- ASGR2 (asialoglycoprotein receptor 2)
- BIN3 (bridging integrator 3)
- DDB2 (damage specific DNA binding protein 2)
- DEK (DEK proto-oncogene)
- GULP1 (GULP PTB domain containing engulfment adaptor 1)
- H1-10 (H1.10 linker histone)
- HSPA13 (heat shock protein family A (Hsp70) member 13)
- KAZALD1 (Kazal type serine peptidase inhibitor domain 1)
- KCNK5 (potassium two pore domain channel subfamily K member 5)
- KIF18B (kinesin family member 18B)
- KRT84 (keratin 84)
- LOXL1 (lysyl oxidase like 1)
- PDE4DIP (phosphodiesterase 4D interacting protein)
- PKIG (cAMP-dependent protein kinase inhibitor gamma)
- PPP2R5A (protein phosphatase 2 regulatory subunit B'alpha)
- PTK2B (protein tyrosine kinase 2 beta)
- UTP25 (UTP25 small subunit processome component)
- WIPI1 (WD repeat domain, phosphoinositide interacting 1)
- ZNF821 (zinc finger protein 821)
- ZNF83 (zinc finger protein 83)
- ZNF862 (zinc finger protein 862)

Down-regulated or lower (59):
ARHGAP28, VIPAS39, ANGEL2, CARMIL1, DDIT4, IDH3A, HCN2, FAM153A, NPRL3, DSG2, CCL5, MTCL1, BAZ2A, TMCO1, ITGB3BP, DBH, STAMBP, EIF1AX, CDC40, SPAG7, LAMA2, UBR7, ABCG1, FGF5, CLDN7,
ENPP1, INO80B, ATXN10, RB1, CDC14B, NPHS1, HNRNPAB, SOS2, CA4, ALDH4A1, ACSBG1, ASAH1, DOCK9, PSME4, SH3BP5, CCDC15, JPT2, CCR9, TMEM109, IFT122, BEX4, CYP51A1, NMT1, AKR1B1, EHMT1,
CAPN10, P2RY14, ABCA6, FAM234B, ID2, HDAC6, FAM149B1, RBCK1, DHRS7
